Organism: Homo sapiens
Source: Enrichr library HDSigDB Human 2021
Set type: gene signatures collected for Huntington's disease research
Resource: https://www.hdinhd.org/

Genes (635):
ABI1, ABI2, ABI3BP, ABL2, ABLIM2, ACAP3, ACVR1C, ADCY5, ADD1, ADD2, ADORA2A, AEBP2, AFF3, AGAP2, AGAP3, AGFG2, AGO2, AGO4, AHCYL1, AHDC1, AHNAK, AJM1, AKAP5, AKAP6, AKAP9,
AKT2, ANKRD11, ANKRD13A, ANKRD33B, ANKRD35, ANKS1B, ANO3, AOAH, AP1AR, AREL1, ARF3, ARHGAP20, ARHGAP32, ARHGAP33, ARHGAP5, ARHGEF9, ARK2C, ARL15, ARPP19, ARPP21, ARRB1, ASH1L, ATF6, ATF7IP, ATG13,
ATL2, ATP1B2, ATP2A2, ATP2B1, ATP2B2, ATXN1, AUTS2, BAG5, BAIAP2, BAZ1A, BCL11B, BCL2, BCR, BRD4, BSN, CACNA1E, CACNA2D3, CACNB1, CACNB2, CACNB3, CACNG3, CALM1, CALM2, CALM3, CALN1,
CAMK1D, CAMK2B, CAMK2N1, CAMK4, CAMKK1, CAMKK2, CAMKV, CAMSAP1, CAP1, CBX6, CCM2, CCND2, CCNG2, CCNK, CDH4, CDK13, CDK17, CDK19, CDK5R1, CDK7, CDKL5, CDKN1A, CELF1, CEP104, CEP128,
CHD4, CHN1, CHST1, CIART, CIC, CIPC, CIT, CKB, CLSPN, CNKSR2, CNR1, CNST, COCH, COPG1, CORO2B, CPLX2, CPNE9, CRACDL, CREBRF, CRIP2, CRY1, CTNNA1, CTNND2, CTTNBP2, CTXN1,
CX3CL1, CYFIP2, CYLD, DAB1, DAB2IP, DACH1, DAGLA, DAZAP2, DBP, DCAF6, DCLK1, DCLK3, DDIT4L, DDN, DDX6, DENND11, DGKB, DGKZ, DGLUCY, DIRAS2, DIXDC1, DLG2, DLG4, DLGAP2, DLGAP3,
DMTN, DNAI4, DNAJB4, DNMT3A, DOCK3, DOCK4, DPP8, DPY19L3, DRD1, DRD2, DUSP1, DUSP14, DUSP18, DUSP6, DUSP7, DUSP8, DYM, E2F6, EFNB3, EGR1, EGR2, EGR3, EGR4, ELMO1, ELMOD1,
ENC1, EPB41L1, EPYC, ERC2, ETNK1, ETV5, EYA1, FAM120A, FAM163B, FAM168B, FAM184B, FAM43A, FBXL16, FBXL3, FGFR1OP2, FHIP2B, FMNL1, FOSL2, FOXG1, FOXO1, FOXO3, FOXP1, FPGT, G6PD, GAREM1,
GAS7, GASK1B, GFOD1, GIT1, GNA11, GNAO1, GNB5, GNG7, GPCPD1, GPD1, GPM6B, GPR155, GPR158, GPR26, GPR83, GPR88, GPRIN3, GPT2, GPX6, GRAMD1B, GRIK2, GRIPAP1, GRM1, GRM4, GRM5,
GSDME, GSG1L, GSK3B, GUCY1A2, GXYLT1, GZF1, HACD2, HDAC11, HECW2, HIPK1, HIPK4, HIVEP2, HLF, HMGN1, HOMER1, HPCA, HPCAL4, HRAS, HRH3, HRK, HTR1B, HTT, ID4, IER5, IFI27,
IFI27L1, IFI27L2, IL17RC, IMP4, INF2, INKA2, INPP4A, INPP5J, INPPL1, IPPK, IQSEC1, IQSEC2, ITGA9, ITPKA, ITPR1, IVNS1ABP, JADE2, JCAD, JPH4, JUP, KALRN, KAZN, KBTBD11, KCNA4, KCNAB1,
KCNB1, KCND2, KCNIP2, KCNJ4, KCNK2, KCNQ2, KCNQ5, KCTD1, KCTD17, KDM2A, KDM3A, KDM3B, KDM4B, KDM7A, KHSRP, KIAA0232, KIAA1549L, KLF9, KLHL2, KMT2A, KRT9, LDLRAD4, LIMCH1, LIN7C, LINGO3,
LMO2, LPCAT4, LRRC10B, LRRTM1, LSM14A, LYNX1, LYNX1-SLURP2, LZTS3, MAMLD1, MAP3K12, MAP3K3, MAP6D1, MAPK1, MAPK4, MAPK6, MAPK8IP1, MARK2, MAST3, MBD2, MBD6, MBNL1, MBNL2, MCTP1, MDGA2, MEAF6,
MEF2D, MIB1, MIDN, MINK1, MKRN1, MKRN4P, MLF2, MN1, MPRIP, MSL1, MTCL1, MTPN, MTX3, MXD1, MXI1, MYH14, MYO18A, MYT1L, NAA50, NACC1, NAPA, NAV1, NAV2, NCKAP1, NDFIP2,
NDRG4, NEBL, NECAB1, NEDD4L, NETO1, NETO2, NFE2L1, NGEF, NHSL2, NIN, NOMO1, NOMO2, NOMO3, NPAS2, NPAS4, NR1D1, NR3C1, NR4A1, NR4A3, NREP, NRIP1, NUS1, OGT, OSBPL8, PACS1,
PACSIN1, PARD3, PCP4, PDE10A, PDE1B, PDE4DIP, PDE7B, PDE8A, PDE8B, PDP1, PDPK1, PDPK2P, PDXK, PDZD2, PEG10, PELI1, PELI2, PENK, PER1, PER2, PER3, PFKFB3, PGBD5, PHACTR1, PHYHIP,
PIAS1, PITPNC1, PITPNM2, PITPNM3, PLCB1, PLCB3, PLEKHA5, PLK2, PLK5, PMEPA1, PNRC1, POU3F1, POU3F3, PPM1F, PPP1CA, PPP1CB, PPP1R12C, PPP1R16B, PPP1R1A, PPP1R1B, PPP1R37, PPP1R9A, PPP1R9B, PPP2R2A, PPP2R5A,
PPP2R5D, PPP3CA, PPP3CB, PPP3R1, PPP4R4, PPP6R1, PPTC7, PRIMA1, PRKCB, PRKCE, PRKCI, PRKCZ, PRR14L, PSD, PSD3, PTCD1, PTK2B, PTMS, PTPN11, PTPN4, PTPN5, PURA, PWWP2B, PYGM, RAB11FIP3,
RAB15, RAB6B, RALGPS2, RAP1GAP, RAPGEF2, RAPGEF4, RAPGEFL1, RARB, RASD2, RASGEF1A, RASGRP1, RASSF3, RBFOX1, RBM34, RBM39, RCAN2, RFLNB, RGS10, RGS14, RGS20, RGS4, RGS7BP, RGS9, RHOBTB2, RIC8B,
RILPL1, RIPOR1, RMND5A, RMND5B, RNF111, RNF144A, RNF169, RNF44, RNF6, RPS6KA4, RPS6KA5, RRAGD, S100A10, SBK1, SBNO1, SCN2B, SCN4B, SCRN1, SEC14L1, SEC14L3, SELENOM, SEMA7A, SEPTIN3, SEPTIN5, SERTAD2,
SESN3, SH2D5, SH3BGRL2, SH3BGRL3, SH3RF2, SHANK3, SHISA2, SIK1, SIK2, SIK3, SIPA1L1, SIPA1L3, SKI, SLC10A2, SLC24A2, SLC25A23, SLC25A25, SLC41A1, SLC4A4, SLC8A2, SLMAP, SMAD3, SMAD4, SMARCD1, SMIM10L1,
SMURF1, SNTB2, SNX13, SOCS7, SORCS2, SORT1, SPAG7, SPATA13, SPATA2L, SPOCK3, SPRED1, SPRED2, SPRY2, SPTBN2, SREBF2, SREK1, SRF, SRGAP3, SRM, SRPK1, SRRM2, SSBP4, ST3GAL5, ST6GALNAC5, ST8SIA2,
ST8SIA3, STOX2, STRN, STX1B, SUPT6H, SYNDIG1L, SYNE1, SYNGAP1, SYNPO, SYNPO2, SYT2, TACC1, TAOK1, TBC1D30, TBC1D8, TCF7, TDRP, TEAD1, TEF, TESC, THSD7A, TIAM2, TJP1, TLE1, TLK1,
TLNRD1, TMEM114, TMEM263, TMOD2, TNIK, TNKS2, TNS1, TNS2, TOMM70, TPM1, TPM2, TRAK1, TRERF1, TRIM11, TRIM37, TRIM9, TSC1, TSPOAP1, TTC3, TTL, TUBA4A, UBALD1, UBE2D3, UBE2G2, UBL3,
UBN2, UBTF, UBXN2B, UNC13A, USP31, VPS26B, VRK1, WIPF2, WIPF3, WNT8B, WWC1, YPEL2, ZBTB10, ZBTB11, ZBTB18, ZBTB7A, ZC3H12C, ZCCHC14, ZEB1, ZFHX2, ZFYVE28, ZMAT3, ZMAT4, ZMIZ1, ZMIZ2,
ZMYND8, ZNF180, ZNF236, ZNF365, ZNF532, ZNF609, ZNF670, ZNF706, ZSWIM5, ZSWIM6

Gene list: Genes Down-Regulated In dSPNs Of HdhQ170 Vs HdhQ20 PMID32681824
Study: PMID:32681824
